Organism: Homo sapiens
Source: Enrichr library LINCS L1000 Chem Pert
Set type: genes differentially expressed after treatment with a drug or compound
Resource: https://clue.io/

Up-regulated or higher (57):
- CCR9 (C-C motif chemokine receptor 9)
- GAPDH (glyceraldehyde-3-phosphate dehydrogenase)
- TBC1D31 (TBC1 domain family member 31)
- HFE (homeostatic iron regulator)
- GTSE1 (G2 and S-phase expressed 1)
- ATXN1 (ataxin 1)
- C11orf71 (chromosome 11 open reading frame 71)
- MYBL2 (MYB proto-oncogene like 2)
- ZNF329 (zinc finger protein 329)
- NTRK2 (neurotrophic receptor tyrosine kinase 2)
- ATP2B1 (ATPase plasma membrane Ca2+ transporting 1)
- CBLL1 (Cbl proto-oncogene like 1)
- EFCAB11 (EF-hand calcium binding domain 11)
- EPAS1 (endothelial PAS domain protein 1)
- CDH2 (cadherin 2)
- ASRGL1 (asparaginase and isoaspartyl peptidase 1)
- FAM149B1 (family with sequence similarity 149 member B1)
- DSG1 (desmoglein 1)
- FTSJ1 (FtsJ RNA 2'-O-methyltransferase 1)
- ST3GAL6 (ST3 beta-galactoside alpha-2,3-sialyltransferase 6)
- RRP8 (ribosomal RNA processing 8)
- CROCC (ciliary rootlet coiled-coil, rootletin)
- ADH5 (alcohol dehydrogenase 5 (class III), chi polypeptide)
- ADCY2 (adenylate cyclase 2)
- IL16 (interleukin 16)
- ABI2 (abl interactor 2)
- CDHR1 (cadherin related family member 1)
- ADRA2B (adrenoceptor alpha 2B)
- COL8A2 (collagen type VIII alpha 2 chain)
- CYP2W1 (cytochrome P450 family 2 subfamily W member 1)
- DCAF10 (DDB1 and CUL4 associated factor 10)
- HSD17B11 (hydroxysteroid 17-beta dehydrogenase 11)
- SNCA (synuclein alpha)
- CHCHD7 (coiled-coil-helix-coiled-coil-helix domain containing 7)
- COMMD4 (COMM domain containing 4)
- PNLIPRP2 (pancreatic lipase related protein 2 (gene/pseudogene))
- FERMT2 (FERM domain containing kindlin 2)
- ADAMTS7 (ADAM metallopeptidase with thrombospondin type 1 motif 7)
- ASGR2 (asialoglycoprotein receptor 2)
- TRAPPC3 (trafficking protein particle complex subunit 3)
- TM4SF1 (transmembrane 4 L six family member 1)
- PMPCA (peptidase, mitochondrial processing subunit alpha)
- BRCA2 (BRCA2 DNA repair associated)
- MNAT1 (MNAT1 component of CDK activating kinase)
- ITGB3 (integrin subunit beta 3)
- ADRA2A (adrenoceptor alpha 2A)
- JUN (Jun proto-oncogene, AP-1 transcription factor subunit)
- CDH3 (cadherin 3)
- CAV1 (caveolin 1)
- GABBR2 (gamma-aminobutyric acid type B receptor subunit 2)
- JPT2 (Jupiter microtubule associated homolog 2)
- CREB1 (cAMP responsive element binding protein 1)
- APOC4 (apolipoprotein C4)
- CEP76 (centrosomal protein 76)
- NR2F6 (nuclear receptor subfamily 2 group F member 6)
- C2CD5 (C2 calcium dependent domain containing 5)
- MAIP1 (matrix AAA peptidase interacting protein 1)

Down-regulated or lower (29):
- ABHD8 (abhydrolase domain containing 8)
- ACAA2 (acetyl-CoA acyltransferase 2)
- ANKRA2 (ankyrin repeat family A member 2)
- AQP1 (aquaporin 1 (Colton blood group))
- ATP6V0E1 (ATPase H+ transporting V0 subunit e1)
- ATP6V1D (ATPase H+ transporting V1 subunit D)
- BFSP2 (beaded filament structural protein 2)
- CCKBR (cholecystokinin B receptor)
- CENPC (centromere protein C)
- CEP290 (centrosomal protein 290)
- CHD8 (chromodomain helicase DNA binding protein 8)
- CIZ1 (CDKN1A interacting zinc finger protein 1)
- CLTA (clathrin light chain A)
- DLEC1 (DLEC1 cilia and flagella associated protein)
- DLGAP1 (DLG associated protein 1)
- EPS8L2 (EPS8 signaling adaptor L2)
- FGFR3 (fibroblast growth factor receptor 3)
- HADHA (hydroxyacyl-CoA dehydrogenase trifunctional multienzyme complex subunit alpha)
- HAVCR1 (hepatitis A virus cellular receptor 1)
- HSPG2 (heparan sulfate proteoglycan 2)
- KIFBP (kinesin family binding protein)
- MELK (maternal embryonic leucine zipper kinase)
- NPAS2 (neuronal PAS domain protein 2)
- NTRK2 (neurotrophic receptor tyrosine kinase 2)
- PAGR1 (PAXIP1 associated glutamate rich protein 1)
- PPWD1 (peptidylprolyl isomerase domain and WD repeat containing 1)
- TAFAZZIN (tafazzin, phospholipid-lysophospholipid transacylase)
- TRAM2 (translocation associated membrane protein 2)
- WASHC3 (WASH complex subunit 3)

Gene list: CPD001 PC3 24H-minocycline hydrochloride-10.0
